Raloxifene-5 mg/kg in Corn Oil-Rat-Liver-0.25d
Rattus norvegicus, Enrichr library DrugMatrix

Set type: genes differentially expressed in rat or human cells and tissues after a compound
Resource: https://ntp.niehs.nih.gov/drugmatrix/

Up-regulated or higher (304):
Abcc2, Acaa1b, Acadl, Acads, Acly, Acsl1, Acta2, Adh1c, Adh4, Adi1, Adtrp, Agt, Aif1, Aifm1, Ak2, Ak3, Akr1d1, Alad, Alas1, Aldh6a1, Amacr, Ang, Ankrd46, Aox1, Apc,
Apcs, Apoc1, Arf5, Arg1, Arl1, Arl8b, As3mt, Asgr1, Asic3, Atp2b1, Atp5f1c, Atp5f1d, Atp5mf, Atp5pb, Azgp1, Bri3, C1h11orf58, C3, C9, Ca3, Ccdc86, Ccs, Cd302, Cd63, Cdo1,
Cdv3l1, Cebpa, Cfi, Chdh, Cldn3, Clk4, Cnot8, Comt, Coq9, Cox7b, Cpn1, Cpt1a, Creg1, Crym, Cstb, Ctsh, Cyb5a, Cyp1a2, Cyp2c6, Cyp2e1, Cyp4f6, Cyp51, Dcxr, Decr1, Degs1,
Desi2, Dio1, Dnaja2, Dnajb9, Uox, Dohh, Dpyd, Dsp, Dstn, Dynll1, Echs1, Eci3, Eef1b2, Eef1e1, Eef2, Ehhadh, Eif2s1, Eif2s2, Eif3h, Eif4a1, Enpp2, Erlin1, Esd, Etfb, F10,
F5, Fabp7, Fbp1, Fcgrt, Fh, Fmo3, Fmo5, Furin, G0s2, Gabarap, Gc, Gda, Gdf15, Gemin6, Ghdc, Gne, Gnpnat1, Gstm1, Gys2, Hacd2, Hacl1, Hand1, Herpud1, Hexa, Hmgb1,
Hmgcr, Hmgn1, Hnrnpf, Hprt1, Hsbp1, Hsd17b2, HSD3B, Hspa8, Hspb8, Hspe1, Iah1, Icam1, Idi1, Il1rap, Il33, Il6r, Ilk, Isca2, Itih3, Itih4, Ivns1abp, Katnbl1, Kcna2, Kdelr2, Klf15,
Klf9, Pnp, Klkb1, Kmo, Lamp2, Lamtor2, Larp4b, Lcat, Ldlr, Lipc, LOC498277, Lsr, Ltap1, Lyve1, Manf, Mapk14, Mfsd2a, Mpnd, Msmo1, Mst1, Mtarc2, Mtch2, Mtss1, Mvd, Naxe,
Ncl-ps1, Ndufa3, Ndufb7, Nedd4, Nherf1, Nifk, Nit2, Npm1, Nr0b2, Nr1i2, Nsa2, Nsdhl, Nudt4, Nupr1, Olig1, Orm1, Otc, P4hb, Pah, Pck1, Pdgfrl, Pdia3, Pdia4, Peli1, Pfdn2,
Pfkfb1, Pgap6, Pitpnb, Pkp2, Plau, Plg, Polr2i, Pon1, Ppcs, Ppif, Prdx2, Prdx4, Prkd3, Proc, Psmb3, Ptgr1, Pxmp2, Rack1, Rai14, Rbbp7, Rbis, Rbm25l1, Rbp1, Rdh16, Reep6,
Retreg1, Retsat, RGD1563521, RGD1565157, Rnase4, Rnaset2, Rnf130, Rpl10, Rpl18, Rpl32, Rps11, Rps19, Rps6, Rpsa, Rrp7a, Rsl1d1, Sar1b, Scarb1, Sdc2, Sds, Sec11a, Sec11c, Selenow, Sephs2, Serpina3c,
Serpina3m, Serpina3n, Serping1, Slc17a5, Slc25a10, Slc25a33, Slc27a2, Slc2a2, Slc37a4, Smim7, Snrnp25, Snrpb, Snrpel1, Sod1, Sparc, Spcs3, Srm, Ssr3, Stap2, Stard10, Stat2, Sult1c2a, Sult2a1, Swi5, Tcp1,
Tfrc, Timm10, Tln2, Tm4sf4, Tmed2, Tmed9, Tmem150a, Tmem38b, Tob2, Tprg1l, Tsen15, Tsku, Ube2f, Ugp2, Ung, Uqcrh, Urah, Use1, Usp2, Usp3, Vdac3, Vps33b, Vps51, Vtn, Wbp1l,
Wfdc2, Wsb2, Xylb, Zfp354a

Down-regulated or lower (296):
Psme1 Akr7a3 Mrpl53 Anp32a Serp1 Smim14 Rexo2 Gnmt Dapk1 Lman1 Gsr Fads1 Acsl4 Pgrmc2 Cdh17 Ttc13 Fth1 Oas1k Ppp1r3c Crot Bach1 Acat1 Dhrs1 Snx24 Ugdh
Cisd1 Prodh1 Cyp2a2 Zfand6 Ethe1 Tmem256 Psmb7 Arap1 Mdh2 Nfe2l2 Faap24 Sars1 Cyp2f4 Rere Prodh2 Mrpl30 Gckr Insig2 Dynlt3 Acaa2 Mmp2 RGD1561181 Cxcl12 Acox2 Pecr
Usp18 Slc16a1 Dnase1l3 Atosa Spp2 Cideb Glyatl2 UGT1A6 Ldhal1 Sdhb Glod5 Macrod1 Rdh7 Tubb4b Depp1 Slc25a30 Clpx Helz2 Tmed7 Sec22b Apoa2 Apoa5 Selenop Cept1 Pts
Snx3 Pabir1 Sod2 Ube2l6 Arhgef19 Fcna Dusp2 Maob Cops9 Ssr2 Cyp3a23-3a1 Papss2 Lrp1 Atp5f1a Aldh3a2 Eif5 Gstt3 Plpp3 Wdr83os Dnpep Pttg1ip Agxt2 St3gal6 CES5 Prdx1
Dram2 Agpat2 Smpd1 Ddc Cpeb4 Pmvk Mobp Anpep Map4k3 Kank1 Ces1c Capn15 Shfl Cyp3a18 Nptxr LOC302085 Alb Stard7 Pccb Stac3 Micos10 Cycs Dlc1 Rpl12 Sult1e1
Hhex Apoa1 Trappc13 Hadh Slc10a1 Slc25a25 Ppa1 Acadvl Hectd1 Rnf19a Serpind1 Ube2j2 Hrg Abcc6 Ibsp Notch2 Cd14 Mgat3 Kynu Tacr1 Mpc1 Glul Irf2bpl Cops6 Tsc22d1
Adipor2 Ppp4r3a Mgst1 Gldc Zfhx4 Rcbtb2 Sigmar1 Tgm2 Gsta2 Ephx2 Pklr Gsta3 Akr1c14 Ephx1 Lypla2 Mrps23 Mif Uqcrc2 Hspa5 Npc2 Txn1 Prph Scp2 Slc38a2 Dnaaf9
Bkgd Cp Nr1h3 Tcea3 Tmem176a Marchf6 Cmbl Diaph1 Slc19a2 Ankrd13c Pfdn5 Vegfa Tbca Banf1 Mrps33 Chst10 Enpp3 Rarres2 Ei24 Rab38 Lhfpl3 Tada1 Osgin1 Gars1 Ltbp4
Popdc2 Pcca Hmga2 Cyp2c22 Akr1a1 Gbe1 Nipsnap1 Vmp1 Rpl6 Mag Tmem135 Fbxo9 Pyroxd2 Serpina10 Dhtkd1 Ndufb8 Cavin3 Tgoln2 Ces1e Sult1a1 Baat RGD1564906 G6pc1 Ciao2a Dpp4
Ldha Scn4a Zfp36l1 LOC120101643 Upb1 Slc22a18 Septin9 Cth Ier2 Atp5mc3 Oaf Tmem50a Gadd45a Cdc50a Me1 Phb2 Rad23b Fahd2a Tars1 Mal2 Araf Txnip Gck Rnf8 Btf3
Selenof Tat Dync1li2 Rps15 Pemt Nrep Lhpp Nlgn2 C13h1orf115 Mcee Btg2 Papss1 Rps17 C2 Sert1 Srsf5 Pnrc1 Echdc2 Immt Tst Nr1h4 Hao2 Abcb11 Id2 Adora3
Nipsnap3a Psmd13 Pgk1 Lamp1 Churc1 Tent2 Mrpl16 Map2k5 Hp Kmt2b Hsd17b6 Timm8a1 Tnfsf12 Yipf1 Adhfe1 Smad5 Mat1a Avpr1a Cmpk1 Pcbp1 Gucy1b2
